# CPC009 A549 6H-mafenide hydrochloride-10.0

Organism: Homo sapiens
Source: Enrichr library LINCS L1000 Chem Pert
Set type: genes differentially expressed after treatment with a drug or compound
Resource: https://clue.io/

Up-regulated or higher (59):
WASHC3, SRCAP, LIMCH1, TBC1D1, PTMA, CFLAR, ATP6V0E1, OR10J1, MARS1, ZFAND5, AARS1, CTSL, PLXNB2, NAV2, IGLV6-57, RTN3, PRDM2, PIN1P1, KERA, FBLN2, CCDC30, IQCH, PRNP, TAF4, TGM1,
ATP6V0B, NR4A2, PTPN13, KRT31, UBR7, HUS1, SLC25A4, HTR3A, HTR2C, GATA1, MPP3, ADAMTS7, CEP104, NPR1, HNRNPL, ADD3, TEAD3, PPID, ITPR1, TM9SF1, CCDC91, KBTBD11, IGHM, CDKN1C, TM4SF1,
IPO7, PCLAF, IL16, ATF2, NRIP3, COLGALT2, IGFALS, PAH, COPS7B

Down-regulated or lower (23):
ABHD5, ACKR1, ADH7, AKAP1, APOE, ARHGAP35, ASMT, ATG9A, ATXN2L, CALM1, DCAF8, EPHA7, FLNA, FLT1, HOOK2, ICAM1, JUN, MTERF3, PPP1R17, R3HDM4, RETREG2, SGF29, SKIC2
